BB-56-DB67_10uM
Homo sapiens, Harmonizome dataset NIBR DRUG-seq U2OS MoA Box Gene Expression Profiles

Dose=10uM, AG 490, Jak2 Inhibitors;Antiinflammatory Drugs;STAT-3 Inhibitors;Jak3 Inhibitors targeting JAK2, JAK3, STAT3 (Novartis, 5328779)

Link: https://pubchem.ncbi.nlm.nih.gov/compound/5328779
Set type: drug perturbation
Association: gene-drug perturbation associations by differential expression of gene following drug perturbation
Measurement: gene expression by RNA-seq

Increased expression (2):
RPL38, FAU

Decreased expression (1):
- DCD (dermcidin)
